# RPRM

Organism: Homo sapiens
Source: Harmonizome dataset CM4AI KOLF21J CRISPRi Gene Perturbation Atlas
Set type: gene perturbation
Association: gene-gene perturbation associations by differential expression of gene A following perturbation of gene B
Measurement: gene expression by RNA-seq

reprimo, TP53 dependent G2 arrest mediator candidate.  (NCBI Entrez Gene Database, 56475)

Increased expression (292):
SLC22A16, MAGEA4, PDYN, PCDHB4, PLXDC1, SERPINE1, IPCEF1, OSGIN1, PTAFR, VSTM2L, NME8, AADACL3, FOXR1, BMP8B, NXPH3, CYP2E1, MAP3K6, GPR6, COL19A1, TMPRSS11D, UPK3B, TGOLN2, NAPSA, HTR6, OR52H1,
RXFP1, KLRK1, BSND, IL22RA1, SLC16A8, MFAP4, SLC23A3, SPHK1, ATP1A4, CSNK2A3, CHRNB2, PRR22, SERTM1, EVPL, OR56A5, TIE1, SMCO3, RDH16, IRX3, IRX5, TMC2, TAS2R10, COA5, TRIM74, ABCG4,
OR13C3, LCN15, GPHB5, ARRDC4, RGPD6, KCNE4, MROH6, FAM89A, ADAT3, SPINK13, PASD1, CES3, LOC124900192, PSPN, PCDHGA9, GBP3, UNC93A, HBG2, PNLIPRP2, ELOVL3, FIMP1, FMO2, TAF9B, ABCC12, NBPF10,
SPATA25, SELE, H4C1, LRTM3, SPATA31G1, DRC5, EPCIP, EXOC1L, LRRC8C-DT, SMIM43, MINDY4B, IHO1, GARIN6, JHY, JAML, SMIM38, SMTNL2, TUBA4B, LTF, HPR, BBS5, AKR1D1, OR7C1, ERVFRD-1, EDAR,
IRF8, IRF5, MAGEB2, GDA, CCIN, CAPN14, ACTL8, FPGT, AMHR2, DLK1, WDR93, ASIC3, VCX3B, PGA4, C7orf57, ATP2B3, CCR9, SLC45A2, GZMM, HAPLN2, S1PR5, LRIT3, PVRIG, PSTPIP1, LRRC36,
EFCAB3, RETNLB, CXCR5, CXCR2, SMIM23, TIGD3, TBC1D10C, SPO11, BAIAP2L2, ARG1, CDH15, CLEC4D, CDC20B, LCT, STAB2, MCIDAS, TIGIT, FOXP2, PCDHGB4, NPPA, LRRC43, HAMP, ERICH4, RAD21L1, ZNF703,
OR56A4, PEBP4, CYS1, CTSS, ATP10B, LY6G6D, HPCA, CAPSL, CLUL1, CITED1, SERPINB7, CASQ2, TM4SF19, GOLGA8H, CCDC178, GPR61, INSM1, FAM209B, ENTPD3, C2CD4D, SHISA8, FBXO43, ZFP92, CFP, SLC17A8,
COL9A2, NT5DC4, DLX5, PLAC1, HOXA11, PLA2G4E, KRTAP9-3, ABCD1, SLC28A1, KCNK15, RTN4RL1, FRMPD1, LPAR5, CHAD, PADI1, CYP2W1, ABCA10, ADAM20, MAEL, CHRDL2, SP100, GALNT9, HSPB2, PRSS57, C2CD2L,
CD8A, AZIN2, PRAP1, MYO3B, RBM46, CNBD2, DCHS2, CCDC62, CCDC184, CPO, ZNG1B, IQGAP3, GRIK1, NBPF8, PASK, SMC1A, RUSF1, AKAP8, TATDN2, TSPAN12, FOXO1, ZNF438, SHPK, MAN2B1, GALNT14,
EIF1, ADM5, RIN3, KAZN, TENM4, PTRH2, RPS8, SNAP47, OTX1, MYNN, CACNA1C, CACNB1, BEX4, HNRNPA3, OMA1, HS2ST1, DCAF4, POLR1C, KIF26A, KLHDC10, STARD4, KCTD4, ARHGAP30, CFAP61, CUL5,
FASTKD2, BACH1, CCDC74A, SNRPD1, ABL1, CDR2, DPEP3, CKB, RABGEF1, FMN2, APPL1, XNDC1N, COX7C, H4C3, SNX29, C19orf81, GLA, SYNDIG1, ANKRD39, WDR4, ZSCAN9, ZCCHC7, GLDC, PWP1, ATP6V1B2,
BANK1, AP5S1, KLC3, MEX3B, MYORG, BCORL1, GABRR3, CXCL17, TNFRSF13C, MAMSTR, BCL6B, ADRA2B, ANXA5, OSBPL5, CYLD, SLC27A6, CASZ1

Decreased expression (106):
RELN RAMP1 PARP15 NXNL2 PNPLA1 SAMD14 SCART1 KRT19 NPB HPGD CBFA2T3 ARHGAP9 PRSS27 LIPG KCNH1 RASGRF1 SLC22A6 PCDH12 GOLGA6L10 SPMIP2 RGPD1 MAP2K5-DT CEND1 CSP2 DCX
ANGPTL7 SERPINF2 SPMAP2L HBEGF PHKG1 COL18A1 SPICP3 MCOLN2 C11orf98 FREM3 VAV2 BICDL1 E2F7 PIP4P2 PBXIP1 UFM1 ELAPOR1 IQCB1 LRRC51 C1orf56 FOXN2 CALCR PSMG2 ZDHHC13 CNKSR2
TMEM248 PDE10A FHOD1 FOXK2 DAPK2 ZNF761 PITPNA CHST1 RAD51 SPTLC3 KAT8 ARL6IP6 PSMC2 SLC26A2 CABP1 MRPL24 ZBTB37 CDC42EP1 TTC39A CA2 TINCR CACNA1B RAB27A LIN7C DPY19L3
ZNF623 NCOA7 ZBED8 LSMEM2 VPS26A COG8 IFIT5 KDM1A CUL3 SPOUT1 ATG4C CLPTM1 COPS4 HYCC1 CCDC12 BLM TDRP PET100 SBSPON GRHL2 SNX7 STXBP4 USP46 MARCHF8 ST8SIA3
TASOR EDIL3 ZBTB21 NCOA6 CTTNBP2 C6orf141
